# Mefenamic Acid-93 mg/kg in Corn Oil-Rat-Liver-1d

Organism: Rattus norvegicus
Source: Enrichr library DrugMatrix
Set type: genes differentially expressed in rat or human cells and tissues after a compound
Resource: https://ntp.niehs.nih.gov/drugmatrix/

Up-regulated or higher (289):
Fh, Atp5mf, Slc35b3, Arl1, Araf, Perp, Abhd8, Cpt1a, Ddx27, Hibadh, Hmgcr, Ctss, Cdo1, Gchfr, Fgf9, Banf1, Dio1, Psme1, Sars1, Cp, Sod1, P4hb, Cyp51, Rps3a, Pkp2,
Fmo5, Idi1, C13h1orf115, Nupr1, Glod5, Cox5a, As3mt, Rps17, Cd63, Lmbrd1, Fabp7, Ibsp, Cfi, Cyp3a23-3a1, Cyp2e1, Ndufa5, Yipf1, Creld2, Mbl1, Enpp2, Mvd, Retreg1, Isca2, Bri3, Tmem176a,
Smad5, Timm10b, Cela1, Egfr, Slc10a1, Nufip1, Cops9, Atp5mc2, Tspan12, Selenow, Sfr1, Rpl10, Cdc42, Comt, Orm1, Tmed9, Akr7a3, Babam2, Kansl2, Klf9, Hsbp1, Prdx2, Lrpprc, Rps6, Tcp1,
Ugt2b15, Rdh11, RGD1564906, Cd302, LOC679725, Jade1, Dohh, Clns1a, Rnls, Calm2, Rnf128, Apoc1, Ivns1abp, Sec11c, Apoa1, Shmt2, Fth1, Erlin1, Pgrmc1, Tmt1a, Rab11a, Msmo1, Clp1, Sec23b, Nptxr,
Pgcka1, Cyp3a18, Iftap, Hp, Pon2, Urah, Foxa3, Mtss1, Sc5d, Stard10, Kmt2b, Smim7, Prdx4, Pnp, Npm1, Fmo1, Rbp1, Serpina3n, Rheb, Bola1, Polr2g, Stradb, Itih3, Mrpl17, Atp6v1f,
Polr1h, Jagn1, Tmed7, Cideb, Alb, Cstb, Polr2i, Cyp2c22, Txn1, Srsf11, Nlgn2, Pabir1, Nrbp2, Snrnp27, Sub1, C4bpa, Ndufa3, Hspe1, Stmp1, Dusp7, Pts, Gc, Plpp2, Hspa8, Selenof,
Ces1c, Tmed10, Itpa, G0s2, Havcr1, Serpina10, Faap24, Ltn1, Mtarc2, Yrdc, Arf5, RGD1565157, Sar1b, Maob, Hmg20b, Uqcrh, Diaph1, Dsp, Ugp2, Ctsf, Sft2d1, Dusp11, Glyatl2, Nme3, Acaa2,
Unc5a, Hao2, Sec11a, Atp6ap2, Snrnp25, Nme2, Slc25a20, Popdc2, Lcn2, Ube2b, Vtn, Psma6, Isyna1, Fetub, Rbis, Pyroxd2, Vps29, Ctsl, Rcl1, Cycs, Rps5, Osbpl9, SULT1C1, Dnajb9, Gnpnat1,
Hdip1, C3, Ap2m1, Nedd4l, Hmga2, Tmed2, Tyrobp, Mrps5, Spp2, Inhbe, Ccl6, Dnase1l3, Herpud1, Eif2s2, Hprt1, Hsd17b2, Pecr, Map2k5, Adra2b, Macroh2a1, Pbld1, Tmem97, Exosc4, Insyn1, Bet1,
Nedd8, Pop5, Gjb1, Gclm, Scn4a, Retsat, Mpst, Gstp1, Dcxr, Tns1, Rpp14, Yipf5, Rpl39, C1qa, Asxl1, Nme1, Lypla2, Tmem254, Grpel1, Rab5if, Canx, Manf, Thada, Snrpel1, Nit2,
Pemt, Tram1, Apcs, Timm23, Adh1c, Kdelr2, Bzw1, Hacl1, Use1, Fzd5, C2, Apoa2, Cept1, Lyve1, Mlycd, Alad, Mmp2, Prdx1, RGD1561181, Il1rap, Fabp1, Dpys, Mgat3, Slc39a8, C4bpb,
Ang, Tmem256, Rps8, Stt3b, Atp5pb, Slc31a2, A2m, Rnf139, Smim14, Mst1, Ebp, Ndufb11, Itih4, Atp6v1c1

Down-regulated or lower (311):
Aadac Aadat Abat Abcb11 Abcc2 Abcc6 Abcf2 Abi1 Abtb2 Acaa1b Acadl Acadm Acadvl Acly Acox1 Acox2 Acsl1 Acsl4 Acy1 Adipor2 Adtrp Agpat2 Ahcy Aifm1 Akr1a1
Akr1c14 Alcam Aldh3a2 Amfr Anapc5 Aox1 Apoe Arap1 Arhgap8 Arhgef19 Tat Atp5f1a Atp5f1c Atp5mc1 Atp5mc3 Atp5po Atp6v0b Avpr1a Azgp1 Baat Babam1 Bckdhb Bkgd Bmal1 Btf3
Btg2 C9 Ca3 Carhsp1 Cavin3 Ccdc47 Cd1d1 Cd36 Cd99l2 Cdc50a Cdh1 Cdk1 CES5 Clpx Cmbl Cmtr1 Copb2 Cops4 Cox14 Cpb2 Cpped1 Crot Csrp1 Cth Ctsh
Cxcl12 Cyb5a Cyp17a1 Cyp1a2 Cyp2c11 Cyp2c6 Cyp2f4 Cyp7a1 Dars1 Dctpp1 Ddc Ddhd1 Dgat2 Dhtkd1 Dis3l Dlc1 Dmgdh Dus1l Ebpl Echdc2 Eef1b2 Ehhadh Ei24 Eif5 Emc2
Emc3 Enpp3 Ephx1 Ephx2 Erp29 Esd Etfb Ethe1 Fads1 Fads2 Fah Fahd2a Fam120a Fasn Fbp1 Fbxo9 Fermt2 Fkbp11 Ftcd Furin G6pc1 Gabarap Gamt Gbe1 Gckr
Gk Gldc Gls2 Glul Gnb1 Gnmt Grhpr Gspt1 Gsta2 Gstm1 Gsta3 Gstt3 Gucy1b2 Hadh Hadhb Hal Hbs1l Hebp1 Hmgn1 Hnrnpk Hpn Hrg Hsd17b6 HSD3B Hspa5 Iah1
Insig2 Khk Klf15 Kynu Lamp1 Larp4b Lcat Ldha Ldhal1 Lgals8 Lhpp Lias LOC120101643 LOC302085 LOC685548 Lrp1 Macrod1 Mal2 Man1a1 Marchf6 Mat1a Mcee Me1 Mgst1 Mif
Mogs Mpc1 Mpnd Mrfap1 Mrps14 Mrps23 Mrps7 Msrb1 Mtarc1 Mtch2 Napa Ncln Ndufa10l1 Ndufb5 Ndufb8 Ndufs7 Nfe2l2 Nit1 Nr0b2 Nr1h3 Nrep Nubp1 Osgin1 Otc Pacc1
Pah Park7 Parp16 Pck1 Pdia3 Pdk1 Pgap6 Pgk1 Pgrmc2 Phb2 Pkdcc Plaat3 Plbd1 Pmvk Pnrc1 Pole4 Ppa1 Ppp1r3c Prelid1 Prodh1 Prodh2 Prph Psma4 Psmb7 Psmb9
Psmc2 Psmd11 Psmd13 Psmd2 Psme2 Psme4 Ptpa Pttg1ip Pxmp2 Pxmp4 Rab38 Rarres2 Rbbp7 Rcbtb2 Rdh7 Rida Rnase4 Rnf130 Rpl10a Rpl12 Rpl23 Rpl29 Rpl32 Rpl6 Rps11
Rps15 Rpsa Rrp7a Samm50 Sccpdh Sdhb Secisbp2l Sephs2 Septin9 Serf2 Serpina3c Serpina3m Serpind1 Serping1 Sert1 Shfl Sigmar1 Slc22a18 Slc25a25 Slc25a30 Slc38a3 Slco2b1 Smpd1 Snw1 Sparc
Spc24 Srd5a1 Srrm2 Srsf5 St3gal6 Stac3 Stap2 Stmn1 Suclg1 Sult1e1 Swi5 Taldo1 Tars1 Tent2 Tfrc Tmem14c Tmpo Tpsb2 Trap1 Tsc22d1 Tsku Tst Tuba1b Tubb4b Ube2l6
Ubqln1 UGT1A6 Upb1 Uso1 Vkorc1 Vmp1 Wdr83os Xylb Zfp36l1 Znrf1
